Co-Administration Propionate Protocatechuic Dha-Specific GSE147718 2
Homo sapiens, Enrichr library RNAseq Automatic GEO Signatures Human

Study: GSE147718
Set type: genes differentially expressed between conditions of a GEO RNA-seq study

Up-regulated or higher (250):
ABHD5, AC026248.1, AC243587.1, ADAMTSL5, ADRM1, AIMP2, AK1, AKR7A3, AL109923.1, ALDH3A1, ANO10, AP000350.10, APRT, ARHGDIA, ARHGEF2, ARSI, ATN1, ATP13A2, AURKAIP1, B3GAT3, BAD, BOP1, BRAT1, BRMS1, C12orf43,
C1orf159, C4B_2, CACTIN, CAPN15, CCDC124, CD19, CDK5, CENPM, CENPS-CORT, CFAP298, CHRFAM7A, CLCN7, CLIP2, CMSS1, COL16A1, COL18A1, COMMD1, COMMD4, COQ3, CORO7, COX5B, CPLX1, CPT1B, CTU2, DAZAP1,
DDRGK1, DNAAF5, DOHH, DUS1L, EED, ELK1, ELOB, ESS2, ETV6, EXOSC1, EXOSC5, FAM174C, FAM43B, FBXL22, FDXR, FKBP2, FLYWCH2, FZR1, GCNA, GHDC, GIPC1, GNAI2, GNB3, GPATCH3, GPHRA,
GPX1, GPX4, H1-10, H2AC20, H4C14, HAGHL, HCG4P5, HGS, HMG20B, HMGA1P1, HMGN2P5, HSPBP1, IKBKG, INO80B-WBP1, JMJD7, JOSD2, KAT5, KCNN2, KHSRP, KMT2B, LANCL2, LRFN4, LTB4R, MANBAL, MARCHF2,
MARCHF3, MBD6, MBTPS2, MCOLN1, MFSD12, MIEN1, MOCS3, MPC2, MRPL33, MRPL38, MRPL4, MRPS12, MRPS34, MT2A, MTSS2, MYCBP, NAA38, NBPF25P, NCOR2, NDUFB10, NDUFB7, NDUFC2, NDUFS6, NELFA, NHP2,
NICN1, NOC4L, NOTUM, NSUN5, NUTM2A, OGFR, ONECUT1, ORC5, P2RX5-TAX1BP3, PABIR1, PAEP, PAFAH1B3, PAFAH2, PCBP4, PDXP, PGAM5, PIGQ, PITX1, PMS2, POLE4, POLR2J, POLR2L, PPEF2, PPP1R16A, PRCC,
PRKCSH, PRR5, PRRT3, PSMB10, RABIF, RAD51C, REEP4, REXO4, RHBDD3, RHEBP1, RITA1, RNF103-CHMP3, RNH1, RP1-241P17.4, RP1-95L4.4, RP11-111H13.1, RP11-1415C14.4, RP11-152F13.13, RP11-313J2.1, RP11-397G17.1, RP11-449H3.3, RP11-574E24.3, RP11-680G24.4, RP11-717K11.2, RP11-805F19.4,
RP13-512J5.1, RPL12P38, RPL28, RPUSD1, RTBDN, RTEL1, RUMY2, SCHIP1, SCIMP, SCRIB, SDCBP2, SGTA, SH3GL1, SHKBP1, SIK1, SLC25A19, SLC25A39, SLC33A2, SLX1B, SLX9, SNRNP25, SNRNP70, SNX12, SPATC1L, SPNS1,
SPSB3, SSNA1, ST3GAL4, SUFU, SUMO3, SUV39H1, TAF6, TBX6, TEX19, THAP3, TIMM13, TLCD2, TLNRD1, TMED7-TICAM2, TMEM102, TMEM205, TNK1, TPRA1, TRABD, TRAF7, TRIM32, TSPAN17, TXNDC15, UBAC2, UBALD2,
UBE2C, UBE2SP2, UBQLN4P1, UQCC3, UROS, VN1R81P, VWA1, ZBTB3, ZC3H3, ZC3H4, ZDHHC12, ZKSCAN8P1, ZNF20, ZNF205, ZNF282, ZNF324B, ZNF490, ZNF524, ZNF677, ZNF768, ZNF771, ZNF777, ZNF780B, ZNF93, ZNRD2

Down-regulated or lower (250):
AADAT ABCA1 ABLIM1 ABTB3 AC004813.1 AC007192.4 AC068533.7 ACSBG1 ADCY7 ADGRG6 ADPRM AKAP12 ALPK2 ALS2 ANKRD36C ANKZF1 ANXA9 AP000275.65 AP003419.11 APBA2 ARFGAP3 ARHGAP26 ARRDC3 B3GNT2 BBS1
BRD10 BSCL2 BTBD8 BTN2A3P BTN3A3 C1QTNF3-AMACR CADPS2 CAPG CARD14 CBFA2T2 CBX7 CCDC191 CCDC90B CDS1 CELP CEMP1 CERS6 CH17-64J14.4 CHD9 CHKB-CPT1B CPEB3 CPEB4 CREBL2 CRY2 CSPG4P10
CTBS CYP19A1 DCDC2 DNAJC27 DPY19L1 DPYSL2 DST DUSP19 E2F5 EEF1A1P12 EFCAB13 EIF4G3 ELOVL5 EOGT EPC1 FAM110C FAM13A FAM161A FAM24B FAXDC2 FCHSD2 FILIP1L FLVCR1 FMN1 FNIP2
FOXN3 FRMD3 FRY FRYL FST G6PC1 GBE1 GBP1 GEMIN8 GFPT1 GOLGA6L5P GPLD1 GTF2H2B GTF2IP12 GUSBP9 H2AC6 HBEGF HELZ HIPK2 HRC HSPA2 HSPE1-MOB4 HYCC1 IFITM1 IFT80
IGFBP6 IL40 IRF1 ISG20 ISY1-RAB43 ITPRID2 JMJD6 KARS1P2 KAT2B KATNAL1 KDM3A KIAA2012 KLF7 KLF9 KLHL5 KMT2C LARP6 LOC102724594 LRIG2 LRRC37A2 LUZP1 MAGI2 MATCAP2 MBLAC2 METTL18
MLKL MON2 MPDZ MPZL2 MRPL1 MTCO3P12 MTFMT MXI1 N4BP2 NAB1 NBPF15 NCOA2 NDRG4 NDST2 NEDD4 NIPAL1 NLRP1 NPC1 NPIPA5 PATJ PCDHGB2 PDE8A PEG3 PIAS2 PIAS3
PICALM PLA2G4C PLAAT3 PM20D2 PODXL PPARG PPAT PPM1H PPP1R12B PPP1R21 PPP1R3C PPP1R9A PPP4R1L RAB37 RASIP1 RGS10 RIGI RNF19A RP11-163E9.2 RP11-274B21.1 RP11-274B21.2 RP11-298I3.5 RP11-313P13.4 RP11-329A14.1 RP11-407N17.3
RP11-452N17.1 RP11-552F3.12 RP11-632K20.7 RP11-673C5.1 RP11-726G1.1 RP11-757O6.6 RP11-927P21.5 RP4-635E18.9 RPL7AP34 RRAGB SCN8A SDE2 SEC24D SEPTIN10 SERHL2 SGPL1 SLC11A2 SLC22A9 SLC25A27 SLC38A11 SLC4A7 SLC9A5 SMAD9 SMARCD3 SMIM11
SMURF2P1 SPDYE6 SPRED1 SPTLC2 STAG3L1 STAT2 STRA6 STX1B SULT1A4 SUZ12P1 SVBP TAB3 TCEA1P2 TCEAL1 TCEAL9 TENT5A TLCD5 TLE4 TMEM135 TMEM178A TMEM181 TMEM191A TMPRSS2 TMTC4 TPTEP1
TRAF5 TRIM16 TRPC1 TUBA1A TUBA8 USO1 USP13 USP9Y VSIG2 WASHC2C WWC2 XKR9 XPNPEP1 ZBTB21 ZDBF2 ZDHHC11 ZIC2 ZNF155 ZNF292 ZNF429 ZNF626 ZNF670 ZNF773 ZNF776 ZNF827
